# ADD1

Organism: Homo sapiens
Source: CM4AI KOLF21J CRISPRi Gene Perturbation Atlas, Harmonizome

Up-regulated genes (268):
SERPINB3, TRIM31, FBXL4, LY6H, OPN1LW, CMTR1, PCF11, MAGED4B, CDNF, PADI6, AIPL1, CXCR5, ADRB1, CHI3L1, TERT, CENPT, FIG4, SMIM38, KCNE4, RGPD1, BAAT, ERICH6, CHRND, KL, SLC25A34,
ITSN1, LCN2, OOSP3, ALG8, ZNF776, MS4A13, NOBOX, POF1B, C11orf91, ZBTB6, CARS1, KCNIP3, ZNF114, OTUB1, TNFAIP2, STT3B, C5AR2, BTLA, HRH4, CHAMP1, SERPINE3, RNF39, ENPP6, TBC1D10C, HDAC4,
ADAM7, MGP, NPTX1, RBM24, CD8A, YIPF7, PAX8, SIGLECL1, SLC25A1, UBQLN3, SLC17A6, RTBDN, LGALS12, SLC5A1, NUTM2A, APBB1IP, GJB5, CNTN6, KPNA4, USP6NL, C1orf146, ATP1A4, LMOD2, CYP2C18, ADAM2,
HIGD1C, CCDC83, CHAF1B, CREG1, TUBA3E, CDK12, ADRA2B, VSTM2A, OTUD6A, SDHB, ARL5C, MACROH2A1, RERGL, PLEKHG7, CIITA, LINGO2, CCN3, DOCK2, CCK, CNTF, ATG13, OR4D10, MCUB, SLC22A14, TMEM161B,
CFP, CLDN9, DRP2, RTL4, RNF17, AMMECR1, FAM25G, COL9A2, SLC37A1, EPX, CCDC85C, PADI3, ZNF132, DOLK, MBLAC1, CHTF18, HOXC13, LSP1, TEKTL1, DLD, CCDC15, DPRX, MOCOS, CYP2F1, OR11A1,
TMEM70, SLC6A4, C1orf202, CCDC43, NAT2, CFAP47, PARP6, TXNDC8, RASGRF1, SMC1A, THRSP, PTH1R, ZAN, KATNAL2, CCR6, GPR18, OR56B1, FAM184A, PDE6G, H2BW1, SLC52A1, TIPRL, CXCR4, ANGPTL3, GPR6,
TMEM117, EDN1, PNMA5, CEP295NL, ALX4, GARIN6, CELF6, CCL25, ZBTB3, CIMAP1B, SPMIP10, GLT1D1, ST6GALNAC1, AHSG, SLC4A1, TMC8, CLIC4, PROZ, KCNJ15, GLB1L, NOD2, PCDHGA11, FAM216B, LPO, WEE2,
SLC10A6, MROH5, F7, CBFA2T3, TMEM204, PBK, ASCL2, SBSN, GARIN2, COX7A1, CANX, SIGLEC15, TTC24, SCAF11, CTAGE15, PNP, MS4A4E, GPRASP2, BFSP2, TUBA3D, ZNF711, TMIGD2, SLC9A4, SNX31, CXCL2,
ATP5F1B, OR52B6, FIBIN, HLA-DRB5, FLOT2, LDHAL6B, ZNF99, TP53RK, CCDC152, PRSS50, SARS2, MEIKIN, CTPS2, CIMIP2B, ISYNA1, KLF1, CALHM3, RPS6KA6, CRX, SERTM2, SH2D7, HAMP, TF, RARRES2, EZHIP,
GFI1B, SYNDIG1, TBX22, NDUFA11, DHX40, ZNF764, TOPAZ1, GARIN1A, TMPRSS11F, METTL18, TGM1, DZIP3, ANKRD30A, KCNA6, POU2AF3, THADA, IL6, GOLGA8R, ZC4H2, POPDC3, WNT3A, WDR87, TICAM1, CSF3R, H4C13,
DARS1, LGR5, LURAP1L, SPDYC, IL40, MAGEB3, ISL2, AQP7, CFAP300, SYT15, NPHS2, HCRT, NYX, MAGED4, IRGM, ACSL5, ADAM21, KIF20B
